CA3 Enriched Genes Compared To CA1 PMID15306126
Mus musculus, Enrichr library HDSigDB Mouse 2021

Study: PMID:15306126
Set type: gene signatures collected for Huntington's disease research
Resource: https://www.hdinhd.org/

Genes (16):
- Ap2s1 (adaptor-related protein complex 2, sigma 1 subunit)
- Chgb (chromogranin B)
- Cited1 (Cbp/p300-interacting transactivator with Glu/Asp-rich carboxy-terminal domain 1)
- Cpt1a (carnitine palmitoyltransferase 1a, liver)
- Fam168a (family with sequence similarity 168, member A)
- Fgfr1 (fibroblast growth factor receptor 1)
- Lpl (lipoprotein lipase)
- Nans (N-acetylneuraminic acid synthase (sialic acid synthase))
- Nectin3 (nectin cell adhesion molecule 3)
- Nptx1 (neuronal pentraxin 1)
- Nrxn3 (neurexin III)
- Ptgs1 (prostaglandin-endoperoxide synthase 1)
- Scrg1 (scrapie responsive gene 1)
- Slit1 (slit guidance ligand 1)
- Slit2 (slit guidance ligand 2)
- Zswim8 (zinc finger SWIM-type containing 8)
